Organism: Rattus norvegicus
Source: Enrichr library TG GATES 2020
Set type: genes differentially expressed in rat or human cells and tissues after a compound
Resource: https://toxico.nibiohn.go.jp/english/

Genes (176):
Reep6 GM14744 Cavin3 Pcsk6 Insig2 Bud23 Hspb1 Aldh1a1 Kxd1 Lmo7 Greb1l Pafah1b3 Gnat3 Slc2a5 Rangrf Ptpdc1 Mgll Ugt2b1 Nutf2 Kif20a Cdkn3 Cdca3 Ugt2b7 Arl16 Gstp1
Gmppb Tstd1 Ccnd1 Acot2 Akr1c3l1 Ephx1 Gpx2 Nek1 Cdc20 Creg1 Pip4p2 Ugt2b34 Mup4l1 LOC102555400 Ugdh Nox4 Obp3 Icoslg Slc25a15 Mcrip2 Stac3 Cxadr Nr1i3 Apoa4 Ston2
Entpd5 Knstrn Prc1 Thnsl1 Bbs5 Asb5 Phgdh Aldh1a7 Asns Pkib Pald1 Slc17a3 Ccnb2 Nusap1 Tcea3 Pdzph1 Mcm10 Abhd5 H6pd Fabp7 Akr7a3 Ccnb1 Cryl1 Myo1b Cd276
AKR7A5 Cxcl1 Ceacam1 Eif2a Cyp3a9 Cldn10 Me1 Gldc Thoc5 Pilra Slco1a6 Ca3 Ca2 Sez6 Plxnb1 Omd Ccna2 Acyp2 Plpp3 Slc27a5 Ptgr1 Akr1b15 Ugt2b34l1 Csrp2 Gfra1
Uggt1 Inmt Map2k6 Acsl3 L3hypdh Tusc3 Polr3g Ipo4 Rpp38 Plin3 Gsr Lox Anxa7 Esr1 Slc35e3 Crat Phf6 Eci1 Popdc2 Scly Olr59 Elovl6 C18h18orf54 Apex1 Lcn2
Cxcl9 Slc6a9 Scd Dap Aurka Gclc Slc6a6 Usf3 Fam151b C11h21orf91 Cpt2 Alas1 Sh3yl1 Calr3 Tfrc Cystm1 Ube2c Ivd Snx10 Pcp4l1 Lama3 Kynu Abcc3 Irx1 Wipi1
Gstm7 Lrrc59 Abhd2 Gsta3 Fasn Slco1a4 Smagp Clec4a2 Caprin2 Comtd1 Gclm Cyfip2 Thop1 Slc48a1 Bckdhb MUP8 Arl6 Med13 Npas2 Acly LOC102547700 Ect2 Mgst2 Neu2 Yars2
Fastkd2

Set: 7d BBZ
